# PPARGC1A KD human GSE36879 sample 2870

Organism: Homo sapiens
Source: Enrichr library Gene Perturbations from GEO
Set type: genes differentially expressed after knockdown, knockout, mutation or overexpression of the named gene
Resource: http://www.ncbi.nlm.nih.gov/geo/

Up-regulated or higher (316):
ACSL3, ACTN1, ACTR3, ACVR1, ADRM1, AIM2, AKAP12, ALDH1A3, ANXA2, AP2S1, APLP2, ARPC2, AXL, BAG3, BCL2A1, BIRC2, BLOC1S5, BNIP3, BTG1, BZW1, CADM1, CAV1, CAVIN3, CBX1, CD58,
CD59, CD9, CDC20, CDC42EP3, CDCP1, CDIPT, CDK2AP1, CEBPB, CEMIP, CEMIP2, CETN3, CHRDL1, CIB1, CKAP4, CLEC2B, CLIC1, CLTC, CMTM6, COL4A1, COTL1, CPN1, CREB3L2, CSNK2B, CSPG4, CTAG1A,
CTNNA1, DAAM2, DARS1, DDIT4, DEK, DENND5A, DGUOK, DSTN, DUSP14, DUSP6, DYNLT3, EHBP1, EIF3G, EIF4A2, EIF4EBP1, EIF6, EMP2, EXTL2, FABP5, FAT1, FAU, FIBP, FNDC3B, FXYD3, FXYD5,
GBE1, GNAS, GNG12, GRAMD1B, GSTM3, H2AZ2, H3P6, HDGF, HEG1, HK2, HMGA1, HMGB1, HMGB2, HMGCR, HMGN2, HMGN3, HMGN4, HNRNPA1P10, HOXB2, HOXC6, HPCAL1, HSP90B1, HSPB1, IER3, IFNGR2,
IGFBP3, IL13RA2, ILF2, IMPDH2, INHBA, INPP5F, IRAK1, ISG20, ITGA5, ITIH5, ITM2C, ITPRID2, JAK1, JARID2, KCNN4, KIF20A, KIF5B, KIFAP3, KRT18, KYNU, LAPTM4A, LDHA, LEPROT, LGALS1, LIF,
LINC00623, LOC100505584, LSM7, MAD2L1BP, MAFF, MAGED1, MAGED2, MAP2K1, MBNL1, MCAM, MCL1, MEA1, MGAT5, MIA, MIF, MINPP1, MIR1244-3, MLLT11, MRPL18, MT1F, MT1G, MT1H, MT1HL1, MT1X, MT2A,
MYH10, MYL6B, NACA, NBPF10, NBPF15, NDRG1, NEDD8, NEK7, NES, NFKB1, NOMO2, NOTCH2, NOTCH2NLA, NPPC, NPTN, NR4A2, NREP, NRIP3, NT5E, NUSAP1, OAZ1, OLFML3, P4HA2, PAM, PAPSS2,
PCLAF, PCOLCE, PDIA4, PDIA6, PDLIM4, PFDN2, PFDN5, PFN2, PHC2, PITPNC1, PLAT, PLAUR, PLP2, PMP22, PNP, POLR2F, POLR2G, POLR2H, PPT1, PRDX1, PRMT1, PRSS23, PSMA1, PSMA3, PSMB1,
PSMB3, PSMB4, PSMC4, PSMC5, PSMD10, PSMD14, PSME2, PTMA, PTMAP5, PTTG1, RAB13, RAC1, RBPJ, RBX1, RCN1, REXO2, RHOC, RIN2, RPA3, RPL10A, RPL17, RPL24, RPL26L1, RPL30, RPL4,
RPN2, RPS16, RPS20, RPS23, RPS26, RPS5, RRAGA, RSL24D1, RTN4, S100A10, S100A6, SEC61G, SEPTIN7, SERF2, SERPINA3, SERPINE2, SF3B2, SH2B3, SH3BGRL3, SH3BP5, SLC20A1, SLC26A2, SLC35G2, SLC38A2, SLC5A3,
SMAGP, SMURF2, SNRPB, SNRPB2, SNRPD2, SNRPD3, SNRPG, SOX9, SPATS2L, SPON2, SPRY4, SRI, SRPX, SSBP1, SSR2, ST3GAL5, STK32B, TAF10, TAGLN2, TERF2IP, TGFBI, TIMP1, TM4SF1, TMA7, TMEM135,
TMEM158, TMEM59, TNC, TNS3, TOP1, TOP2A, TPRKB, TRAPPC4, TRIOBP, TRMT112, TSC22D1, TSPAN13, TUBA1A, TUBA1C, TUBB, TUBB3, TUBB4B, TUBB6, TUBG1, TXNIP, TXNL1, UAP1, UBA52, UBB, UBE2D3,
UBE2K, UBE2N, UBE2S, UBL5, UFD1, USP11, UXS1, VIM, VKORC1, VWA5A, WDR26, XAGE1B, XYLT1, YBX1, ZBTB38, ZCCHC24

Down-regulated or lower (284):
C1QBP, GARS1, SLC7A5, MYC, MRPL34, RPL21, TBC1D16, FTH1, COX4I1, ACTG1, LIMA1, MGP, POLR1D, NDUFS2, LYSET, ATP5PB, COX7C, NSMAF, TBCA, ATP5F1C, UQCRC1, LGALS3, PIR, ATP5F1A, SRM,
ATP5ME, ZNF106, CAPZA1, NDUFA3, AHCY, IDH1, RPS27, TXN2, VDAC2, GPNMB, UPP1, C11orf58, NDUFAB1, BZW2, GLRX5, IER5, NQO2, RRAGD, RSAD1, HNRNPAB, UQCR11, SPP1, TMED10, SET, RAB5IF,
PARL, STX3, TMX2, GTF3A, SLC1A4, C5orf15, ANXA5, GPI, TMSB10, NARS1, PDHA1, DCTPP1, SLC25A3, NDUFC1, ENO1, H3-3B, ATP5PD, NGRN, GSTO1, PABPC1, CRYL1, RPL41, NUCLEOLIN, UQCRFS1, NEFL,
ASAH1, CNBP, TFAM, GDF15, COQ9, UBL3, GNPDA1, MRPL35, DDX5, GOT1, CAP1, NDUFB5, TFRC, NAV2, CS, COX7A2, RNF4, IRS2, YWHAB, POLR3K, SLC25A4, WSB2, COX7B, B4GALT5, NDUFB3,
RPS6KA5, SETP4, RBM3, SEC11A, MDH1, QDPR, SPHK1, QARS, NDUFB2, STRA13, UQCRB, GPM6B, PIK3C2A, DLD, CTSA, TALDO1, COXFA4, COX7A2L, AKIRIN1, PCDH7, YARS1, UQCRC2, COX5B, SOAT1, CCN3,
MITF, RPS29, PCNA, CNIH1, IL24, STK26, ATP5MC3, CAPN3, HIGD2A, DDX21, TOMM7, NHP2, KAT2B, BTBD1, RPL22, COX6B1, TGDS, NUP43, HEBP1, ID3, CSTB, RPS15, ATP6V1A, PSAP, POP4,
CD63, MRPL15, PTTG1IP, GOLGA4, FTL, SLC19A2, GSTK1, PROS1, ECM1, SDCBP, MYO10, NSA2, NIPSNAP2, ATP5MG, SLC43A3, GOT2, UQCRH, EEF2, RAB38, LAPTM4B, ATP5PO, NDUFS5, MFSD12, SLC25A5, EDNRB,
GNG5, JTB, LGALS3BP, RPL9, POM121C, HSPA8, HSPD1, NDUFA1, NDUFB1, NDUFV1, RPS3A, PYGB, TIMM17A, ACADM, CYCS, AURKAIP1, SHTN1, MAGEA3, SHLD2, CYC1, UQCRQ, UQCR10, LPXN, MGST3, SERINC5,
TMBIM6, EEF1A1, NQO1, COX8A, SSR4, PFKM, HIGD1A, S100B, SSX2B, H2AZ1, FTH1P5, ATP5F1B, LHFPL2, TYR, CPOX, TIMP2, POPDC3, LYPD1, NBL1, TRAP1, TRIM37, NDUFAF4, ANP32B, NIBAN1, APIP,
LRPPRC, YWHAQ, ADI1, ATP1B1, GHITM, COX6A1, LITAF, DYNC1I1, CTSC, COX5A, CANX, LDHB, INPP4B, NDUFA5, MCM6, PPIF, PEBP1, GGCT, VBP1, RPL39, PRAME, SORD, MAGEA6, ITGAE, TIMCC,
GALE, MDH2, CISD1, GLO1, PLSCR1, TIMM13, RRS1, EI24, MEAF6, ATP5PF, ATP1A1, ALDH9A1, ATP5MF, CTSL, COX6C, HSP90AA1, DUS1L, VDAC1, MCM3, COL5A2, MYL6, FASTKD1, QPCT, YWHAZ, PLP1,
RNF144A, MTIF2, PMEL, COMMD8, DCT, EEF1A1P9, NIT2, MXI1, AIFM1

Study: GSE36879
